# GSE157960 0 V 1 PROGESTERONE MOUSE

Organism: Mus musculus
Source: Enrichr library RummaGEO DrugPerturbations 2025
Set type: genes differentially expressed after treatment with a drug or compound
Resource: https://rummageo.com/

Up-regulated or higher (568):
Aaas, Abcb7, Abcb8, Adam17, Adam9, Adgra3, Afg2a, Aggf1, Ajuba, Ak4, Akap1, Akr1b1, Aldh1a2, Alg9, Als2, Ammecr1, Anapc1, Ankib1, Ankle1, Ankrd28, Anp32b, Aopep, Apeh, Appbp2, Arhgap11a,
Arhgap45, Arhgap5, Arid4b, Arl6ip1, Arrdc3, Arsb, Bnc1, Aspm, Atad5, Atp1a3, Aurka, B4galt1, Bag4, Bcl2l11, Bcl2l12, Bcl2l13, Bclaf3, Bicdl1, Bivm, Bmf, Bmper, Bmpr1a, Brca1, Brip1, Brix1,
Brwd3, Bub1, Cacul1, Caprin1, Capza1, Casp2, Casp3, Cbfb, Cbx2, Cbx5, Ccdc18, Ccdc47, Ccdc92, Ccl2, Ccna2, Ccnb1, Ccnd3, Ccne1, Ccne2, Ccnf, Ccnj, Ccr1, Cct3, Cd2ap, Cd320,
Cd68, Cd72, Cd84, Cdc23, Cdc6, Cdca2, Cdca7l, Cdh3, Cdk11b, Cenpa, Cenpe, Cenpf, Cenpk, Cenpn, Cenpp, Cep170, Cep192, Cep55, Cep68, Chaf1a, Chaf1b, Chd1, Chrnb1, Chtf18, Cip2a,
Ckap2l, Cks2, Cldn12, Cldn15, Clstn3, Coil, Cpox, Cpped1, Crb2, Csf3r, Csnk1g1, Csrnp2, Cstf2, Ctdspl2, Ctnnal1, Cul2, Cx3cr1, Cxadr, Dbn1, Dcaf12, Dcakd, Dcbld2, Dctd, Ddah1, Ddb1,
Ddx10, Ddx11, Ddx3x, Dennd2c, Depdc1b, Derl1, Cit, Dhrs13, Dhx9, Dlgap5, Dmxl2, Dnajc6, Dock11, Dpy19l1, Dtl, Dzip3, E2f1, E2f3, E2f8, Ect2, Edem3, Ehhadh, Eif5b, Elac2, Elp2,
Enpp4, Entpd6, Epb41, Ephb3, Eps15, Eri2, Ero1a, Espl1, Esyt3, Exoc4, Exoc6b, Ext1, Ezh2, Ezr, Faf2, Fam204a, Fam91a1, Fancd2, Fanci, Fbxo33, Fbxo45, Fem1b, Fhod3, Fmn1, Fnbp1l,
Focad, Foxm1, Fras1, Frmd5, Frmd8, Frrs1, G3bp2, Galnt7, Gamt, Gapdh, Garre1, Gata4, Gch1, Gdap2, Gla, Gli3, Glipr1, Glyr1, Gmcl1, Gmps, Gnpda1, Golm1, Got1, Gpc2, Gpm6a,
Gpr179, Gucy2c, H1f1, Hacd4, Hadha, Haspin, Haus7, Hdac6, Hells, Hif1an, Hmox1, Hnrnpa1, Hnrnpa2b1, Hnrnph1, Hnrnpm, Hnrnpul2, Homer3, Hs6st2, Hsp90aa1, Hsp90ab1, Hycc1, Hyls1, Iars1, Ide, Idh1,
Igf2r, Ik, Il1rap, Il1rn, Ildr2, Impdh1, Incenp, Ints10, Ints4, Ints7, Ipo11, Ipo9, Iqgap3, Ireb2, Irf5, Isoc1, Isx, Itgb2, Jade3, Kcnab1, Kcnh6, Kctd7, Kdm5a, Kif14, Kif18a,
Kif18b, Kif20a, Kif20b, Kif22, Kif23, KIF4A, Kifc3, Kirrel1, Knl1, Knop1, Knstrn, Kntc1, L2hgdh, Larp4b, Lig1, Lin9, Lmbr1l, Lmnb1, Lrrn4, Lrpprc, Lrrc3c, Lrrc42, Lvrn, Bap1, Man2b1,
Map3k15, Map3k9, Map4k1, Map4k4, Mapk6, Lpcat4, Mcm10, Mcm2, Mcm3, Mcm4, Mcm5, Mcm6, Mcm7, Mcmbp, Mcph1, Me2, Med17, Mex3a, Mex3b, Mical2, Mip, Mis18bp1, Mki67, Mlkl, Mms22l,
Mrpl15, Mrps2, Mrps5, Ms4a7, Msh6, Msto1, Mtbp, Mtcl3, Mtf2, Mtrex, Muc16, Myrf, Naa35, Naglu, Nampt, Narf, Nasp, Ncapd2, Ncapg, Ndc80, Ninl, Nlk, Nme4, Nmt2, Nono,
Nop14, Npat, Nqo2, Nr6a1, Nrbp1, Nrm, Nub1, Nucleolin, Nup133, Nup155, Nup188, Nup50, Nusap1, Nxpe3, Otud4, Otud5, Oxnad1, P3h4, P4ha1, Pabir2, Pacsin2, Palb2, Parp1, Parp10, Pars2,
Parvb, Parvg, Paxbp1, Pcgf3, Pctp, Pcyt1a, Pdk3, Pgam1, Pgap1, Pgm1, Pigo, Pigq, Pigs, Pik3r5, Pip5k1a, Pkhd1l1, Pkm, Pkmyt1, Pkn2, Plagl2, Plau, Pld3, Plekha2, Plin2, Plk1,
Plxna4, Pmaip1, Pms1, Podxl, Pola1, Pole, Pole2, Polr1a, Polr1f, Polr2b, Polr3g, Pop1, Ppat, Ppfia4, Ppip5k2, Ppl, Ppme1, Ppp2r5d, Ppp6r1, Prc1, Prcd, Mbp, Prpf8, Prr11, Psen1,
Psmg2, Psrc1, Ptcd3, Ptpn4, Ptprk, Pum2, Pxdn, Rab8b, Racgap1, Rad21, Rad51ap1, Rad54b, Rai14, Rap2c, Rbm28, Rbms1, Reep1, Retreg3, Rexo5, Rfwd3, Rgs10, Rhno1, Rhobtb3, Rhot1, Rimkla,
Ripk1, Rlim, Rnmt, Robo3, Rpp25, Rpp40, Rrm1, Sack1d, Sack1g, Sacs, Sap30, Sdad1, Seh1l, Sema4c, Senp3, Septin11, Setdb2, Sf3b3, Sgo1, SGO2, Sh3bp2, Sh3kbp1, Sh3tc2, Shcbp1, Ska2,
Ska3, Skil, Slc16a3, Slc27a4, Slc29a2, Slc35b4, Slc7a6, Smad2, Smarcc1, Smarce1, Smc5, Smc6, Smg8, Smim1, Smyd1, Snap47, Snd1, Snrnp200, Spag5, Sparc, Spast, Spats2, Spc25, Spdl1, Spns1,
Sptlc2, Srsf11, St6gal1, St8sia1, Stil, Stk26, Strn, Styx, Sult6b1, Sumf2, Supt5, Suv39h1, Suv39h2, Syne2, Taf6, Tarbp2, Tasor2, Tbc1d31, Tcerg1, Tdp2, Tgfbr1, Tgfbrap1, Themis2, Ticrr, Tinagl1,
Tm4sf5, Tmc3, Tmem151a, Tmem168, Tmem97, Tmem98, Tnfsf9, Tnks2, Tnpo1, Tnrc6a, Tonsl, Top2a, Tpbg, Tpp2, Tpr, Tpx2, Trh, Trim59, Trim6, Trip13, Trp53, Trpm2, Ttk, Ttll12, Ttyh3,
U2surp, Uba1, Uba6, Ube2c, Ube2i, Ube2l6, Ubfd1, Ubr7, Uchl3, Uck2, Uhmk1, Uhrf1, Umps, Ung, Usp29, Usp8, Utp15, Utp4, Vcpip1, Vil1, Washc5, Wdhd1, Wdr36, Wdr37, Wdr62,
Wee1, Wnk3, Xkr5, Xpo1, Rad51, Xrn2, Yipf3, Ypel2, Ywhag, Zbtb5, Zc3hav1, Zcchc3, Zfp367, Zfp518a, Zfp57, Zfpm2, Zmym2, Zwint

Down-regulated or lower (767):
Abcb11, Abcc9, Abhd14b, Ablim3, Acacb, Ace, Ackr3, Acox2, Acp3, Acp7, Acr, Acss3, Acta2, Actg2, Actn1, Acvrl1, Adamtsl1, Adcy5, ADH1C, Adig, Adra2c, Aff3, Agbl2, Agbl4, Agmo,
Agrp, Ajap1, Ak8, Ak9, Akap14, Mak, Alpl, Angpt1, Angptl1, Ank2, Ankef1, Ankrd35, Ankrd42, Ankrd6, Ankrd65, Ankrd66, Anks6, Ankub1, Ano4, Antxr1, Anxa11, Aoc3, Ap1s2, Ap3b2, Appl2,
Aqp4, Arfgap3, Arhgef15, Arhgef25, Arhgef33, Arhgef38, Arl13b, Arl4a, Armc2, Armc3, Armh4, Arsj, Artn, Asb14, Asb2, Aspa, Astn1, Atp2b2, Atp2c2, Atp8b1, B3galt5, B4galt2, B9d1, Baiap3, Barx2,
Bbof1, Bbs7, Bend5, Bmx, Bpifa3, Brinp2, Btnl9, Ca14, Ca5b, Cacna1e, Cacna2d3, Calcoco2, Capsl, Casz1, Catip, Catsperg2, Cblc, Cbs, Ccdc110, Ccdc146, Ccdc148, Ccdc154, Ccdc17, Ccdc180, Ccdc181,
Ccdc190, Ccdc191, Ccdc24, Ccdc3, Ccdc33, Ccdc39, Ccdc40, Ccdc60, Ccdc78, Ccdc81, Ccdc82, Ccser1, Cd46, Cdc14a, Cdc42ep4, Cdh13, Cdh6, Cdhr3, Cdhr4, Cdkl1, Celsr2, Cemip, Cep126, Cfap100, Cfap107,
Cfap126, Cfap141, Cfap144, Cfap157, Cfap184, Cfap206, Cfap263, Cfap276, Cfap299, Cfap43, Cfap44, Cfap45, Cfap46, Cfap47, Cfap52, Cfap53, Cfap54, Cfap58, Cfap61, Cfap65, Cfap70, Cfap77, Cfap90, Cfap91, Cfap96,
Cfap97d2, Cfap99, Chad, Chdh, Chpt1, Chrdl1, Chst10, Chst2, Cibar2, Cimap1b, Cimap3, Cimip5, Cimip6, Clba1, Cldn1, Cldn10, Cldn2, Cldn23, Cldn5, Cldn7, Clec11a, Clec14a, Clic5, Clmn, Clstn1,
Cmip, Cmtm8, Cndp1, Cnksr1, Cnn1, Col23a1, Col4a3, Col4a4, Cpeb1, Cped1, Cracdl, Crispld1, Crispld2, Csad, Cux2, Cyb561, Cyfip2, Cygb, Cpn1, Cyp19a1, Cyp26a1, Cys1, Cytl1, Cyyr1, Dach1,
Dach2, Daw1, Dbh, Dcdc2a, Dcdc2b, Dchs2, Dcp1b, Ddo, Cr2, Degs2, Deup1, Dgkb, Dgkh, Dhrs9, Dipk2b, Dkk3, Dlec1, Dmd, Dnaaf19, Dnaaf6, Dnah1, Dnah10, Dnah12, Dnah14, Dnah2,
Dnah3, Dnah5, Dnah6, Dnai1, Dnai2, Dnai3, Dnai4, Dnai7, Dnajb2, Dnali1, Dnase2b, Dnhd1, Dock6, Dpp6, Dpt, Dpysl4, Drc1, Drc10, Drc11, Drc12, Drc2, Drc5, Drc7, Drc8, Dthd1,
Dtx3, Dusp18, Dynlrb2, Dynlt4, Dyrk3, Ebf1, Ebf4, Ecm2, Ect2l, Eddm3b, Edn3, Efcab10, Efcab12, Efhc1, Efs, Ehf, Lbp, Elapor1, Elf5, Elmod1, Enkur, Eno4, Entrep3, Epas1, Epha4,
Drc3, Eps8l2, Erbb4, Errfi1, Esrrg, Etnk1, Eva1a, Eya2, Fam107a, Fam107b, Fam131c, Fam149a, Fam161a, Fam161b, Fam167a, Fam171a1, Fam171b, Fam174b, Fam184b, Fam216b, Fam229b, Fam234b, Fam43a, Fam47e, Fam81b,
Fank1, Far2, Fbxl13, Fbxl2, Fbxo32, Fcgbp, Fermt1, Fgf12, Fgf14, Fgfrl1, Fhad1, Fhl1, Fign, Fitm2, Flt1, Flvcr2, Fndc1, Fndc4, Fndc7, Folh1, Foxa2, Foxj1, Foxp2, Frmpd2, Fsd1l,
Fsip1, Fut9, Fxyd6, Fxyd7, Gabra5, Gabrg3, Galnt11, Galnt15, Galnt16, Galnt3, Gata2, Gclc, Gcnt1, Gcnt3, Gja4, Gjd3, Glb1l2, Gnao1, Gnb4, Gpr17, Gpx3, Grap2, Grhl2, Grik4, Gsn,
H6pd, Heatr4, Hdc, Heph, Hhla1, Hip1r, Hipk1, HLA-DOB, Hnf1b, Hoxa3, Hoxa5, Hoxa7, Hoxb5, Hoxb6, Hoxb7, Hpn, Hs3st6, Hsd17b11, Htr2a, Htra3, Hydin, Id4, Ift38, Ift56, Ift70b,
Ikzf3, Il7, Ildr1, Ints6l, Iqank1, Iqcg, Iqch, Iqub, Irag1, Itgb4, Itgb6, Itih5, Itln1, Jag1, Jakmip1, Jhy, Jph2, Kazald1, Kazn, Kcna1, Kcna2, Kcnd3, Kcne3, Kcng3, Kcnh5,
Kcnk16, Kcnk2, Kcnk3, Kcnma1, Kcnmb1, Kcnmb2, Kcnq1, Kcnq3, Kctd1, Kctd4, KIAA0825, KIAA1549L, Kif19a, Kif9, Klc3, Klf5, Klhl14, Klhl30, Klhl32, Klk12, Lama2, Lama3, Lca5, Lca5l, Ldlrad1,
Lhb, Liat1, Lims2, Lmod1, LOC728392, Lonrf2, Lpar3, Lpp, Lrfn3, Lrguk, Lrig1, Lrrc10b, Lrrc17, Lrrc18, Lrrc36, Lrrc45, Lrrc46, Lrrc4c, Lrrc56, Lrrc71, Lrrc74b, Lrriq1, Lrrk2, Lsamp, Ltbp4,
Lzts3, Macir, Magix, Mamdc2, Map3k19, Map6, Mapk15, Marchf4, Mas1, Mchr1, Me3, Mecom, Hgf, Mfsd6l, Misp, Mlc1, Mmp17, Mok, Mroh7, Mta1, Mtss2, Mtus2, Myh11, Myl4, Mylk,
Mymk, Myo1h, Myocd, Myom1, Nalcn, Ncald, Ncmap, Ndp, Nek11, Nek5, Nell1, Nfatc4, Nfix, Nhlrc1, Nhlrc4, Nipal2, Nkd2, Nlgn1, Nlrp6, Nme5, Nme9, Nmur1, Nmur2, Nopchap1, Notch3,
Npas4, Npr2, Nptx2, Nr1d1, Nr3c2, Nrbp2, Nt5c2, Ntn4, Ntng1, Ntrk3, Nudt4, Odad1, Odad2, Odad3, Odad4, Odf2l, Ogn, Olfml2a, Or51e2, Osbpl5, Oscp1, P2rx6, Pacrg, Pax8, Pbx1,
Pbxip1, pc, Pcdh17, Pcdh9, Pcdha6, Pcdhac1, Pcdhb1, Pde7b, Pdlim3, Pdxk, Peli2, Penk, Pgghg, Pgm2l1, Pgm5, Phf24, Pierce1, Pigv, Pih1d2, Pink1, Pklr, Pkp3, Pkp4, Plac9, Plekhg6,
Plet1, Plin4, Plin5, Plk5, Pllp, Plxnb3, Pnck, Pnma1, Podxl2, Pof1b, Poln, Postn, Pou6f1, Ppil6, Ppp1r1b, Ppp1r36, Prickle2, Prima1, Prkn, Prlr, Prob1, Prodh, Prom1, Prom2, Prr18,
Prrt1, Prrx2, Psd, Ptpn22, Ptprb, Ptprt, Pygm, Rab36, Rab39b, RABL2B, Rac3, Rai2, Rapgef4, Rasef, Rasl12, Rbpms, Rdh8, Rfng, Rfx2, Rgl3, Rgma, Rgmb, Rgs7, Rgs7bp, Rhobtb2,
Rhoj, Ric3, Riiad1, Rimklb, Rims1, Rnf144b, Rnf24, Rp1, Rsbn1, Rsph1, Rsph14, Rsph4a, Rsph9, Rtn1, Rxfp1, Ryr3, Saxo2, Saxo4, Scara5, Scart1, Scg3, Scn5a, Scn7a, Sec14l3, Septin5,
Serpina12, Serpinb11, Serpinb12, Serpini2, Sestd1, Sgcd, Sgcg, Sgms2, Sh3pxd2a, Shank3, Shfl, Sirt3, Slc14a1, Slc15a1, Slc1a3, Slc22a15, Slc22a3, Slc23a2, Slc25a23, Slc28a3, Slc2a10, Slc2a13, Slc2a3, Slc2a4, Slc34a2,
Slc35f3, Slc44a4, Slc52a3, Slc6a17, Slc7a11, Slco2a1, Slitrk3, Slitrk6, Slmap, Smim14, Smim5, Sned1, Sntn, Sorbs1, Sorcs3, Sox13, Sox17, Sox2, Sox3, Sox7, Spa17, Spaca9, Spag16, Spag17, Spag8,
Spata17, Spata18, Spata33, Spef2, Spmip6, Spock1, Sptssb, Srpk3, Sspn, St14, St6galnac2, Stc1, Stk32a, Stmnd1, Stoml3, Stpg1, Styxl1, Sv2b, Svil, Sycp3, Syndig1, Syt1, Tagln, Tbx2, Tbxa2r,
Tc2n, Tcp11l2, Tcp11, Tctn3, Tead3, Tekt1, Tekt3, Tekt4, Tgfb1i1, Thbs3, Thsd1, Tincr, Tlcd4, Tll1, Tmc4, Tmc5, Tmem212, Tmem229b, Tmem250, Tmem252, Tmem271rt, Tmod2, Tnk1, Tnnt2, Tpm2,
Tpo, Tppp, Trim42, Trpc1, Tsc22d4, Tsga10, Tshb, Tsnaxip1, Tspan2, Ttc12, Ttc16, Ttc21a, Ttc29, Ttc8, Ttll3, Ttll9, Ubxn10, Ubxn11, Ulk4, Usp6nl, Vit, Vldlr, Vmac, Vpreb3, Vps13c,
Vwa3a, Vwa3b, Wasf3, Wdpcp, Wdr38, Wdr49, Wdr93, Wnk2, Wnt16, Zbbx, Zdhhc1, Zfp474, Zfp641, Zic5, Zmynd10, ZNF648, Zswim2

Study: GSE157960
